# Compensatory Csf2-Driven Csf1R Breast-To-Brain GSE133887 1

Organism: Homo sapiens
Source: Enrichr library RNAseq Automatic GEO Signatures Human
Set type: genes differentially expressed between conditions of a GEO RNA-seq study

Up-regulated or higher (250):
TSPAN31, MRPL40, GABARAP, ITGB5, ZDHHC14, TP63, NMRK1, TLE5, CTBP1, CNNM3, UTP14A, GNA12, FRAT2, HEXD, IGFBP4, CUTA, TMEM101, F8A3, FOXO1, NANOS1, RP11-437B10.1, TTYH3, AGR2, GRK6, STK24,
ETHE1, LPAR1, SLK, FOXD3, IGF2R, COMT, PSPH, OXLD1, MIR1199, IGFBP6, RDH10, MLLT1, CPEB2, ANXA4, RNPEPL1, YIPF3, KAZALD1, PCDHB6, MGAT4B, PNRC1, PPP6R1, KLF2, ZBED3, HGH1, USE1,
ZNF219, RPS6KA3, PQBP1, PHC2, SNED1, RP11-277P12.6, PLXND1, CKAP4, C8orf82, CABLES2, FAM107B, CNPY4, C12orf57, ZNF32, AC007192.4, FAM171A1, PGAP6, PTP4A2, GNG11, B4GALT2, OCEL1, CARD19, ANTKMT, SELENOO, DMWD,
CSGALNACT1, PATZ1, ZC3H10, IDUA, TMEM38A, GAS6, CCNY, STOX1, TMEM44, SLIT2, NAGPA, NENF, DGKQ, STK11, CASK, NCK2, ATP6V0B, MGAT5, MAP3K6, MXRA7, C1orf122, TPGS1, ZFAND5, ANKRD22, ANKRD9,
FTL, PARD3, ENDOG, PIR, ANAPC16, ECH1, PPIB, MARVELD1, ST20-MTHFS, HDGF, ARHGAP40, CLPTM1L, SSU72, ZNF358, RASL11A, PLPP3, TRIM28, FLOT1, WBP1, CFAP184, ZFP3, BTBD6, MYL6B, PRKAG1, KLRK1,
SRP14, NHERF2, CAMK1D, SSR4, NDUFS5, HTRA3, P3H4, TMEM147, ATOH8, RBM15B, RALGDS, SRM, YPEL3, FNDC10, SPDEF, JAGN1, TSPAN13, NR2F6, CCNI, VPS72, NCOA1, DMGDH, TMEM205, ARHGAP27, F8A1,
TIMP1, ZMYND19, RP11-977G19.10, ZXDC, SMIM14, ASAP2, KBTBD7, MAP2K2, GATA6, LAMTOR2, COLGALT2, RNF187, IER5, AMFR, ALKBH7, GALNT1, BCAM, PDK4, BLVRB, CUEDC2, ATRAID, PRDX2, RPSAP52, PIK3R2, LHX9,
EFNB2, DPYSL2, BCR, CPE, DENND5A, RYK, OST4, MAN2A2, PTGES3L-AARSD1, LDB1, SLAIN1, AOPEP, DUS1L, LRRC75A, ZNF316, PPARGC1A, TMEM158, MFAP2, C1QL1, RP11-432B6.3, MGST2, ID4, NTHL1, YRDC, TOB2P1,
ELOB, GXYLT2, HTRA1, ATMIN, DVL3, MRPL34, CTU1, LRRC24, SERF2, PPP1R14B, PFDN5, FLAD1, PCDH20, CITED4, ARHGAP23, ZG16B, CEBPB, FYN, SURF1, ZNRF1, STAP2, CSNK1G2, PTOV1, TRAM1L1, ZDHHC4,
GNB1, HS1BP3, ADGRA3, GTF2IP4, CREG1, KHDRBS3, CDR1, RP11-435I10.4, NPAS2, SPATA24, UPF1, BMF, UBE2M, METRN, KIAA2013, KLHL29, PKN1, CH507-9B2.3, ZDHHC1, ZSWIM5, SLC47A1, SLC71A2, CSNK1E, FAM89B, TNFRSF19

Down-regulated or lower (250):
AASS, ABHD5, AC096949.1, AC243687.1, ADAMTS3, ADM, ALDOC, ARHGAP11A, ARHGAP11B, ATAD2, ATAD5, AURKB, BHLHE40, BLM, BLTP3B, BMAL2, BMS1P22, BORA, BRIP1, C18orf54, C2orf69, C4orf46, CA13, CALD1, CCDC150,
CCDC82, CCNE2, CCNF, CCP110, CCSAP, CD2AP, CDC25A, CDC7, CDCA3, CDCA5, CDK1, CENPK, CEP128, CEP152, CHD1, CHEK1, CILK1, CIP2A, CIT, CLCN5, CLSPN, COL1A1, COL6A3, CPAP, CSPG4P10,
CTD-2116N17.1, CTPS1, DBF4B, DCLRE1B, DCP2, DDIAS, DDR2, DEPDC1, DEPDC1B, DHFR, DHFRP1, DIAPH3, DLGAP5, DLL4, DNA2, DSN1, E2F7, ECT2, EEA1, EMB, EOGT, ERCC6L, ERO1A, ESCO2, ESPL1,
EXO1, FAM111A, FAM111B, FAM91A1, FANCA, FANCM, FAP, FAR1, FBXO43, FFAR2, FGF5, FZD5, GABRP, GAS2L3, GEM, GINS1, GINS2, GLS, GPR156, GTPBP3, GTSE1, GXYLT1, H2AC14, HASPIN, HAUS3,
HBEGF, HCFC2, HELLS, HHLA1, HJURP, HYCC1, HYLS1, IPMK, KIF11, KIF14, KIF15, KIF18A, KIF18B, KIF20B, KIRREL3, KLHL42, KNL1, KNTC1, KRAS, LATS1, LIMS1, LIN54, LIN9, LNPK, LPP,
LRRC8C, LRRK1, LSP1, MAP3K7CL, MASTL, MCL1, MCM10, MELK, MIDEAS, MIS18BP1, MKI67, MMP2, MPP7, MRE11, MTBP, MTFR2, MTRNR2L3, MYBL1, MYO19, MYO1D, MYO1E, N4BP2, NCAPG, NCAPG2, NCAPH,
NSD2, NUDT8, NUFIP2, NUP153, NUP155, NUP50, NUSAP1, OGN, ORC6, PABIR2, PARPBP, PCDHA10, PDE6A, PDK1, PFKFB3, PHLDB2, PICALM, PLCL1, PLK4, PNP, POC1B, POGLUT3, POLA2, POLE, POLE2,
PPP1R3B, PPP1R3C, PPTC7, PRDM2, PRIM2, PRKAA1, PRPF39, PSMC3IP, QSER1, R3HDM1, RAD18, RAD54B, RAD54L, RBL1, RELT, RFC3, RFC5, RFWD3, RGPD8, RHPN2, RIF1, RP11-102M11.1, RP11-16E23.4, RP11-22B23.1, RP11-631M6.2,
RP11-903H12.5, RP2, RRM2, SACS, SCGB3A2, SENP6, SGO2, SH3GL1P3, SHCBP1, SHTN1, SKA1, SKA3, SMC4, SNAI2, SNRPN, SPC25, SPDL1, SPEN, SSX2IP, STIL, STIMATE-MUSTN1, STX3, STYK1, SUGP2, SYT16,
TAF5, TAS2R18P, TCF19, TENT4A, TFRC, TMPO, TOP2A, TRAF3, TRIP13, TYMS, UBA6, UBASH3B, UBE2C, UHRF1, USP37, WASHC4, WDHD1, WWP1, XPO1, XRCC2, ZGRF1, ZNF215, ZNF750, ZWILCH, ZWINT

Study: GSE133887
